# Atorvastatin-2.5 mg/kg in Corn Oil-Rat-Liver-3d

Organism: Rattus norvegicus
Source: Enrichr library DrugMatrix
Set type: genes differentially expressed in rat or human cells and tissues after a compound
Resource: https://ntp.niehs.nih.gov/drugmatrix/

Up-regulated or higher (290):
Ddx27 Gnmt Gdi2 Gars1 Asic3 Acadl Tmub1 Rbbp7 Acadm Vrk3 Armc10 Isca2 Sec23b Sdhd Depp1 Osbpl9 Hadhb Stard7 Gclm Smim14 Rps19 Sds Rnf10 Ifngr1 Cldn3
Pah Adtrp Cyp3a18 Prkd3 Rpl10 Vps51 Timm23 C13h1orf115 Hmgn1 Aadac Pyroxd2 Nrep Tmem150a Pemt Pcca Shmt2 Rps11 Ccdc126 Sult1a1 Ndufaf8 Cstb Asgr2 Hnrnpk Mmgt2 Acadvl
Osgin1 Ppcs Tmt1a Mrps33 Orm1 Xpo1 Txnip Gsta2 Tmem256 Adora3 Rps20 Ssr2 Cycs Herpud1 Fbxo9 Bola1 Nr2f6 Gk Chmp5 Vmp1 Mdh2 Ephx1 Acat1 Pold4 Stmp1
Rpl23 Ugdh Marchf6 Bex3 Slc25a20 Tpt1 UGT1A6 Cox7b Akr1d1 Fkbp11 Serpina3m Ubl3 Pgrmc1 Fasn Rexo4 Pmpca Aldh6a1 Bsg Slc37a4 Cyp2c6 Akr7a3 Uqcrh Hacl1 Mrps11 Fahd2a
Vps35l Hypk Ndufb5 Ndufa5 Cib1 Tuba1b Cyp3a23-3a1 Rps8 Sec11c Ndufa10l1 Atp5f1a Ghr Map2k5 Mogs Ubqln1 Mpc1 Rbm8a Cpt1a Rida Mgst1 Adi1 Aldh3a2 Auh Hsd17b2 Armcx3
Rpsa Eif2s2 Pfkfb1 Ncoa1 Lcat Mphosph8 Cyp1a2 Vtn Haao Lamtor2 Pacsin2 Yipf1 Tars1 Pmvk Ttn Tmem176a Gsr Cited4 Hadh Dio1 Cyb5a Timm21 Pabir1 Nptxr Hprt1
LOC679725 Cmbl Plau Timm8a1 Mrpl41 Ctsh Hibadh Use1 Fbxw5 Sod2 Ugp2 Nnt A2m Rnase4 Rbis Pigr Rpl6 Vdac2 Acox1 Slc22a1 Rab29 Perp Rab5if Psat1 Slc25a33
Usp14 Psmc1 Cxcl9 Rrp7a Sorbs1 Plbd2 Adh4 Notch2 Apoa1 Park7 Vdac3 Cbs Snw1 Hmgb1 Gc Rps10 Glyatl2 Tspan12 Mrps16 Hmg20b Cyp2c22 Pcbp1 Furin Abcb11 Psmb7
Selenop Ninj1 Enpp2 Tmem205 Rdh16 Glul Rbp1 Cth C17h6orf62-ps1 Chordc1 Zfp410 Ldhal1 Ghdc Aadat Dnaja2 Atp5mc1 Fmo1 Prdx1 Gstt3 Serp1 Cdo1 Scp2 Dnmt1 Cpq Spp2
Itih3 Tacr1 Cisd1 Akr1a1 Nmt1 Tram1 Sf3b3 Crym Lgals8 Fabp1 Acaa2 Cops9 Diaph1 Baat Cela1 Uqcrc2 Proc Pacc1 Agt Itih4 Havcr1 Cyp4f6 Ddx1 Fabp7 Gys2
Cltc Nrbp2 Ndfip1 Gamt Pnpla2 Decr1 Dhtkd1 Nme2 Ces1c Bcap31 Atp5mc3 Ywhah Got2 Dnajc12 Serpina3n Tmem147 Psme2 Tgoln2 Ran Tm9sf1 Dram2 Etf1 Hsd3b7 Smad5 Pxmp2
Zc3h15-ps3 Mif Atp5f1c Selenof Atp6v1c1 Adora1 Mtx2 Churc1 Eif4ebp1 Rdh10 Cyp7a1 Bri3 Adhfe1 Gstm1 Ddc

Down-regulated or lower (310):
Abcb6 Abcc6 Abi1 Acaa1b Acly Acsl1 Acsl4 Acss2 Acta2 Adam10 Adamts1 Adh1c Adipor2 Agrn Agxt2 Ahcy Aif1 Akap4 Akr1c14 Alb Alcam Ang Angel2 Anp32a Apcs
Apoa2 Apoa5 Apoc1 Apoe Arf5 Arhgef7 As3mt Aspg Tat Atf3 Atg101 Atp2b1 Atp5mc2 Atp5po Avpr1a Bacc1 Bag3 Banf1 Btbd2 Btg2 C1qa C1qb C1qc C4bpb C9
Ca3 Calm2 Canx Carhsp1 Cavin3 Ccdc80 Cd36 Cd63 Cdc42 Cdc50a Cdip1 CES5 Cideb Clpx Cnot8 Col4a1 Comt Copz1 Copz2 Coq7 Cp Cpb2 Cpne3 Crat Crb3
Creg1 Crem Cxcl1 Cyp2a2 Cyp2c11 Cyp2e1 Cyp51 Dars1 Ddhd1 Ddx6 Dgat2 Dnajc3 Dpys Ebp Eci3 Eef2 Egfr Ehhadh Enpep Enpp3 Ephx2 Ethe1 F5 Fads1 Fads2
Fah Fbp1 Fcgrt Fdft1 Fetub Fmo5 Fos Ftcd Fth1 G0s2 G6pc1 Gadd45a Gbe1 Gchfr Gck Gda Gdf15 Gldc Glod5 Gnpnat1 Golga7 Grhpr Gsap Gsta3 Gstp1
Hacd2 Hal Hao2 Hdac1 Helz2 Hmgcr Hnrnpm Hp Hrg Hsd17b6 HSD3B Hspa5 Hspe1 Htra1 Ibsp Icam2 Idi1 Ier2 Il33 Immt Inhbe Insig2 Irf2bpl Jpt2 Jun
Junb Jup Khk Klf6 Klf9 Klkb1 Lamtor1 Ldha Lhpp Lipc Lman1 Lmbrd1 LOC685548 Lrp6 Lrrc42 Luc7l2 Macrod1 Med1 Mfsd2a Mpdu1 Mrpl30 Mrps7 Msl2 Msmo1 Mst1
Mtarc2 Mtdh Mvd Ndufb10 Ndufb11 Ndufb8 Ndufs7 Nf1 Nfib Nlgn2 Nme3 Npc2 Nr0b2 Nr1h4 Nsdhl Nsmaf Ntmt1 Nudt4 Onecut1 Otc P2ry2 Papss2 Pck1 Pcsk7 Pdk4
Pecr Pgam1 Pgap2 Pgap6 Pgk1 Pgrmc2 Phb2 Pitpnb Pklr Plaat3 Plk2 Plpp3 Pnrc1 Pon1 Popdc2 Ppa1 Ppp1r3c Ppp3ca Prdx2 Prlr Prodh2 Psma4 Psmd2 Psme1 Psmg1
Pts Pttg1ip Rab38 Rarres2 Rbm48 Rdh7 Rexo2 RGD1561181 RGD1564906 RGD1565157 RGD1565889 Rnaset2 Rnf103 Rnf139 Rnh1 Rpl12 Rpl29 Rpl32 Rps17 Rps3a Rps6 Rtcb S100a16 Samm50 Sar1b
Sat2 Sc5d Sec11a Secisbp2l Selenbp1 Serpina10 Serpina3c Serping1 Sert1 Sft2d2 Sgta Shfl Sigmar1 Slc22a18 Slc22a7 Slc25a25 Slc25a30 Slc25a45 Slc39a8 Smpd1 Snrnp25 Sod1 Sparc Srd5a1 Stac3
Steap3 Stt3b Sub1 SULT1C1 Sult1e1 Sult2a1 Sumo3 Swi5 Tdrd7 Tent2 Thnsl2 Tle5 Tmed7 Tob2 Tpcn1 Tprg1l Trib1 Trim28 Tsc22d1 Tst Tubb4b Txn1 Ugt2b15 Unc5a Unc93b1
Upb1 Urah Usp3 Vkorc1 Wbp1l Zbtb7a Zfp36 Zfp36l1 Zfp513 Znrf1
